LJP005 HT29 24H-linsitinib-3.33
Homo sapiens, Enrichr library LINCS L1000 Chem Pert

Set type: genes differentially expressed after treatment with a drug or compound
Resource: https://clue.io/

Up-regulated or higher (100):
ALDH2, AMIGO2, ANK3, ANO10, ANXA4, ARMCX1, ASAH1, ATP9A, BACE2, BNIP3L, CA12, CAMK2N1, CCNG2, CD24, CHI3L1, CITED2, CREBL2, CRIM1, CRISP3, DAB2, DDX3Y, DEFB1, EDN1, ERBB2, ERBB3,
EVL, FHL1, FLG, FOLR1, FOXO4, FTH1, GBP2, GSN, GSTK1, GSTT1, H2AC25, IDE, IDS, IFI6, IGBP1, IL17RB, KDM5D, KLK11, KRT7, LDOC1, LGALS3, LGALS8, MAF, MAFF, MINDY1,
MTSS1, MVP, MXI1, NDRG1, NUPR1, PAPSS2, PDGFC, PDZK1IP1, PLPP3, PPP1R3C, PROM1, PRSS8, PSMB8, PTPRK, RAB13, RAB40B, RAB4A, RAP1GAP, RASGRP1, RPS4Y1, RSRP1, SCGB2A1, SDC4, SEL1L3, SELENOP,
SFN, SH3BGRL, SH3YL1, SLC3A1, SLPI, SORBS3, SOX9, TIPARP, TMC5, TNFSF10, TPD52L1, TPP1, TRAF5, TRIB2, TXNIP, VAT1, VDAC1, VEGFA, VIM, WDR19, WIF1, WIPI1, YPEL5, ZKSCAN1, ZNF91

Down-regulated or lower (71):
- ABCC5 (ATP binding cassette subfamily C member 5)
- ATF5 (activating transcription factor 5)
- AURKA (aurora kinase A)
- BOP1 (BOP1 ribosomal biogenesis factor)
- BUB1 (BUB1 mitotic checkpoint serine/threonine kinase)
- C8orf33 (chromosome 8 open reading frame 33)
- CCNA2 (cyclin A2)
- CDC6 (cell division cycle 6)
- CDCA4 (cell division cycle associated 4)
- CDKN2A (cyclin dependent kinase inhibitor 2A)
- CDKN3 (cyclin dependent kinase inhibitor 3)
- CHEK1 (checkpoint kinase 1)
- CKS1B (CDC28 protein kinase regulatory subunit 1B)
- CX3CR1 (C-X3-C motif chemokine receptor 1)
- DTL (denticleless E3 ubiquitin protein ligase adapter)
- EIF5A (eukaryotic translation initiation factor 5A)
- FEN1 (flap structure-specific endonuclease 1)
- FOSL1 (FOS like 1, AP-1 transcription factor subunit)
- GAL (galanin and GMAP prepropeptide)
- GINS2 (GINS complex subunit 2)
- GPRC5A (G protein-coupled receptor class C group 5 member A)
- GTPBP4 (GTP binding protein 4)
- H2AX (H2A.X variant histone)
- HAT1 (histone acetyltransferase 1)
- HLA-DQA1 (major histocompatibility complex, class II, DQ alpha 1)
- HPRT1 (hypoxanthine phosphoribosyltransferase 1)
- HSPA14 (heat shock protein family A (Hsp70) member 14)
- HSPA6 (heat shock protein family A (Hsp70) member 6)
- HSPE1 (heat shock protein family E (Hsp10) member 1)
- LMNB2 (lamin B2)
- MCM10 (minichromosome maintenance 10 replication initiation factor)
- MCM2 (minichromosome maintenance complex component 2)
- MCM4 (minichromosome maintenance complex component 4)
- MCM6 (minichromosome maintenance complex component 6)
- MCM7 (minichromosome maintenance complex component 7)
- MYBL2 (MYB proto-oncogene like 2)
- NCBP1 (nuclear cap binding protein subunit 1)
- NDC1 (NDC1 transmembrane nucleoporin)
- NME1 (NME/NM23 nucleoside diphosphate kinase 1)
- NOLC1 (nucleolar and coiled-body phosphoprotein 1)
- NOP16 (NOP16 nucleolar protein)
- NR3C1 (nuclear receptor subfamily 3 group C member 1)
- NRN1 (neuritin 1)
- NUP98 (nucleoporin 98 and 96 precursor)
- ODC1 (ornithine decarboxylase 1)
- PAICS (phosphoribosylaminoimidazole carboxylase and phosphoribosylaminoimidazolesuccinocarboxamide synthase)
- PBK (PDZ binding kinase)
- PDGFRL (platelet derived growth factor receptor like)
- PLAC8 (placenta associated 8)
- PLK1 (polo like kinase 1)
- PRKDC (protein kinase, DNA-activated, catalytic subunit)
- PRPF4 (pre-mRNA splicing tri-snRNP complex factor PRPF4)
- PUF60 (poly(U) binding splicing factor 60)
- RFC3 (replication factor C subunit 3)
- RFC5 (replication factor C subunit 5)
- SELL (selectin L)
- SFRP4 (secreted frizzled related protein 4)
- SMC2 (structural maintenance of chromosomes 2)
- SNRPD1 (small nuclear ribonucleoprotein D1 polypeptide)
- SORD (sorbitol dehydrogenase)
- SRM (spermidine synthase)
- STEAP1 (STEAP family member 1)
- TCIM (transcriptional and immune response regulator)
- TCP1 (t-complex 1)
- TMPO (thymopoietin)
- TMX2 (thioredoxin related transmembrane protein 2)
- TTK (TTK protein kinase)
- UBE2S (ubiquitin conjugating enzyme E2 S)
- VRK1 (VRK serine/threonine kinase 1)
- XIST (X inactive specific transcript)
- YKT6 (YKT6 vesicular SNARE protein)
